Silenced gene: TAF4B
Species: Homo sapiens
Database: CM4AI KOLF21J CRISPRi Gene Perturbation Atlas, Harmonizome

Up-regulated genes (243):
A2M, ABCA10, ABCB11, ABCF1, ABCG5, ACD, ACKR1, ACMSD, ACSM4, ADH1B, ALDH8A1, ALG10, ALOXE3, ALX4, AMN, ANKRD2, ANXA10, AOPEP, APOLTP, ARL5B, ASCL5, ASGR2, ASL, ATP5MG, BEND2,
BMP3, BRD9, C1orf105, C20orf204, C2orf78, C5orf46, CA1, CADM4, CALM3, CAPN15, CAPN9, CASQ2, CBR4, CCDC191, CCDC87, CCL27, CDC37, CDH10, CDKN2A, CELA1, CFAP107, CFAP119, CHCHD2, CHI3L1, CHI3L2,
CHRD, CHRNG, CITED1, CLCA1, CLEC14A, CLEC4M, CMPK2, CNPY3, COP1, CRABP1, CRYBB3, CTRC, CXCR5, DCAF10, DES, DLX3, DNAJB6, DNASE1L2, DNM3, DRC9, DYNLRB1, ECT2L, EMP1, F7, F8A2,
FABP12, FAM153A, FAM9C, FANCG, FGF7, FNDC8, FOSB, FRK, FYB1, GABPB2, GAGE10, GALNT15, GBP2, GCSAML, GDPD4, GLUD2, GOLGA6C, GPR179, GPR85, GRTP1, GRXCR1, GSG1, GUCA1C, HAS1, HBA2,
HEMGN, HHIPL2, HIGD1C, HNRNPLL, IFNE, IGSF9B, IL2RB, IL33, IQCF1, KANTR, KLHL35, KLK12, LAMTOR1, LCN1, LCP2, LDHC, LIG3, LILRA4, LIPF, LIX1, LMLN, LMX1B, LOC102724877, LOC107986837, LOC124903372,
LRIT3, LRRC10B, LRRC36, LRRC72, LRRD1, LTB4R2, LYPD3, LYPD5, MAEL, MAGEB1, MROH5, MS4A8, MUC7, MYH6, MYO3B, NACAD, NANOS3, NEUROD2, NFE2, NOG, NOTCH3, NPIPB9, NR1I3, NR5A1, NT5C1B,
NUDT5, ODAD4, OR2J2, OR52A5, OR52E5, OTOP2, PATE4, PATL1, PCDHGA4, PCDHGB2, PCDHGB4, PDE9A, PDLIM4, PEX6, PGAM4, PIM3, PLAAT2, PLIN1, PLPP4, PLSCR1, PRELP, PRH2, PROCR, PRSS50, PSEN1,
PSMB1, PTGER2, PTH2, PTP4A2, R3HDML, RAB5A, RHOXF2, RPL41, RPS3, RSPH10B2, RSRP1, RTCA, RTN4RL1, SCN1B, SEC24B, SEMG1, SFTPB, SH3TC2, SLC1A5, SLC22A11, SLC25A41, SLC26A9, SLC4A9, SLFN14, SMPD1,
SMPD3, SMYD1, SPDYC, SPMIP7, SPRTN, ST6GALNAC1, STK40, SUSD3, TACO1, THTPA, TIGIT, TIMD4, TLR7, TMEM132C, TMEM43, TMEM52B, TMPRSS11D, TNFRSF10D, TNFSF10, TNFSF13, TNFSF15, TNPO3, TRARG1, TRIR, TSPAN1,
TTLL8, TUBB4A, TVP23A, UPK1A, UTS2, VEZF1, WDR87, WFDC6, WHRN, XCL2, XCR1, XKR3, YIPF7, ZC2HC1B, ZNF439, ZNF443, ZNF467, ZNF560
